Organism: Mus musculus
Source: Enrichr library RNAseq Automatic GEO Signatures Mouse
Set type: genes differentially expressed between conditions of a GEO RNA-seq study

Up-regulated or higher (250):
Ryr2, Uba5, Tspyl5, Zan, Trabd, Lratd2, Gm14401, Pacsin3, Aopep, Mst1r, Dmpk, Erbb2, Armc9, Zfp217, Reg2, Cdon, Commd4, Tgif2, Gm15267, Igsf9b, Capza1-ps1, Plod1, Lhx9, Thoc6, Gm14494,
Pcx, Slc67a2, Rpl30-ps10, Shb, Cntn2, Cad, Tjap1, Traf3, Etnppl, Ccnl2, Phf11d, Mcmdc2, Ncs1, Usp28, Cd320, Ckb, Rpusd3, Skint8, Thbs4, Gpr20, Prdm1, Rap1gap, Gm9726, Clec5a, Jag1,
Tarbp1, Dipk2a, GM10025, Ccdc85b, Mpp7, Ccdc125, Nudt10, Gm7584, Treml6, Jmjd8, Gm6728, Qsox1, Insyn2a, Tsc22d1, Abcd4, Il1rl2, Tifab, Plk2, Camk2n2, Gm7985, Slain2, Slc26a10, Tsku, Gm1043, Iqsec3,
Papss1, Fat1, Pgap2, Trim27, Efnb2, Gm28042, Xirp2, Gm27006, Zfp641, Rnaset2a, Zfp619, Ppm1e, Gipc2, Slc12a6, Phlda3, Nopchap1, Fcsk, Itga10, Filip1, Iqce, Gm6565, Atp11a, 3110021N24RIK, Fam13a, Tnfrsf12a,
Adrb1, Xkr6, Hcn1, Gm57858, Nrros, Mfap3l, Klhl34, Kpna2-ps, Rps12-ps9, Gmcl1, Hbegf, Clec14a, Arhgef19, Unc5b, Sox4, Pcdhga9, Ncbp2as2, Csmd2, Radil, Gask1b, Ddah1, Ccr5, Cyp4a31, Vps51, Tnfrsf25,
Homez, Ttn, Rsph9, Srcin1, Spsb4, Ptch2, Grm5, Plxnb3, Klc2, Efcab12, Plcg2, Cxcl12, Rimkla, Slitrk4, Msantd1, Gm38317, Tcf7, Zfp462, A530064D06RIK, Foxp2, Tmem150a, Il3ra, Ap5z1, Gpr183, Zfp935,
Rdh16, Mid1, Rogdi, Gcn1, Tgm2, RP23-145I16.3, Pcdh10, Dicer1, Srsf12, Rgs3, 9030619P08Rik, Hyou1, Pcdhb5, Txnrd1, Cx3cr1, Six4, Gpaa1, Uck2, Ets1, Ampd2, Tec, Jak3, Pf4, Fbxw5, Ankrd10,
Myo9b, Rs1, Enpp6, Sstr3, Khnyn, Ankrd23, 2310022A10Rik, Hdhd5, Fbxo10, Tmem144, Coro1a, Smyd5, Gamt, Slco3a1, Aplnr, AC182748.3, Pdf, Gm18422, Steap3, Smim10l2a, Bax, Tmem132a, Tspo, Insl3, 4933427I04Rik,
Sel1l3, Abcc5, Kdr, Adamtsl5, Adamts10, Igsf11, Adarb1, Fam177a, Ormdl3, Sorl1, Stxbp4, Slc1a4, Atp2b2, Ccl28, Gm28635, Tlcd2, Ctsc, Fzd1, Mafg, Klhl30, Msantd2, Nhlrc1, AW822252, Erich5, Dimt1,
Tspan9, Crybb1, Slc60a2-ps2, Tmem72, Gm5796, Nppb, Pzp2, Igdcc4, Eaf1, Sntb1, Obsl1, Mapk8ip3, Tmed9, Ppp1r9b, Tgfb2, Gm12896, Fam110b, Dtx3l, Gapdh-ps16, Tmem91, Smarcd3, Tnfrsf11b, Zfp780b, Zbtb20, Adam28

Down-regulated or lower (250):
Acbd5 Acot1 Acot2 Ahsg AI182371 Amd-ps3 Angptl1 Ankdd1b Ankrd40cl Ar Arhgap27 Arl4a Aspn Atcay Atp5mk Atp5pd BC100451 Bclaf1 Bend4 Bnip3 Borcs8 Btbd8 C1galt1c1 C5ar2 Ca13
Casp8ap2 Castor2 Cat Ccdc91 Cd14 Cd83 Cdca3 Cdk6 Cdkn1a Cenpe Cep290 Cep295 Cerkl Cetn3 Cfap68 Cgas Cidea Cip2a Col4a6 Corin Coro2a Cox7c Cpt1b Ctse Cwf19l2
Dctn6 Dmd Dnajb13 Dnajc15 Dnajc28 Dnajc8 Dusp18 Dusp5 Dynlrb1 Dynlt1b E030018B13Rik Ednrb Eif4b Eif5b Ezr Fabp3 Fabp4 Fam163a Fam81a Fbp2 Fbxw7 Fdft1 Fli1 Fmn1 G2e3
Gadd45g Gcnt2 Glyctk Gm10108 Gm10645 GM10800 GM11518 Gm11847 Gm12416 Gm13340 Gm14325 Gm14584 Gm14769 Gm15427 GM20671 Gm21985 Gm2830 Gm28437 Gm28438 Gm28661 Gm29216 Gm4332 Gm4459 Gm5148 Gm6092
Gm6136 Gm6368 Gm6560 Gm6969 Gm7293 Gm7367 Gm7536 Gm9761 Gm9903 Gpcpd1 Gpihbp1 Gsta3 Gvin-ps2 H2-Q6 H2ac13 H2bc11 H3c6 Hadha Hmgb2 Hmox2 Hsdl2 Ift57 Ift81 Igbp1 Igf1
Isg20 Kcna5 Kpna2rt Krr1 Lgals4 Lpcat3 Lrrc2 Lrrc39 Lrrc8a Lrtm1 Ly6e Lysmd3 Map3k15 Mapda Mapk1ip1 Matr3 Mfap1b Micu2 Mis18bp1 Mreg Mrpl39 mt-Atp6 mt-Co1 mt-Cytb mt-Nd1
mt-Nd5 mt-Nd6 Mynn Naip2 Nceh1 Ndufb4c Nexn Nop53 Nostrin Npc1 Nphs1 Npm1 Nsa2 Nucleolin Paqr9 Pcf11 Pcnp Pdcd2 Pde10a Pde3a Pdk4 Pdzd11 Pet100 Phospho2 Pigu
Pik3r1 Pla2g4b Pmf1 Rbp7 Polr2j Potefam3a Ppil6 Ppp1r10 Ppp1r11 Psg19 Psme3ip1 Ptp4a3 Pttg1 Qtman Rell1 Rere Retreg1 Rnaset2b Rnf222 Robo2 Rock1 Rpl17 Rpl21 Rpl30-ps9 Rpl32
Rpl35 Rpl36a-ps2 Rpl5 Rps25-ps1 Rtraf-ps S100a1 S1pr5 Scd4 Schip1 Scn5a Sec14l2 Sema6b Septin1 Serpina3n Sgk1 Sgms1 Sgo2a Shroom2 Sla2 Slc10a6 Slc25a22 Slc25a34 Slc35f1 Smarca5 Sox9
Srfbp1 Ssb Styx Supt7l Synj2bp Taf9 Tbc1d7 Tfb2m Tfpi Thbs2 Tmem151b Tmem38b Tmem87a Tnni3 Tomt Tppp Trdn Tspan18 Txlnb Ucp3 Utp3 Wnt11 Zbtb33 Zfp84 Zfp994

Set: Cluster Topology Scn5A-Scn10A Locus GSE123440 1
Study: GSE123440
